# 3hr gemfibrozil

Organism: Rattus norvegicus
Source: Enrichr library TG GATES 2020
Set type: genes differentially expressed in rat or human cells and tissues after a compound
Resource: https://toxico.nibiohn.go.jp/english/

Genes (237):
Acot1, Acot12, Acot2, Acot3, Acot4, Acyp2, Aebp2, Agtrap, Ak4, Akap5, ALDR5, Ankhd1, Ankrd44, Anks4b, Aopep, Arhgap24, Arhgef37, Arrdc3, Atosa, Atp1b1, Atxn1l, B4galt5, Bag3, Bbs2, Bcl6b,
Bmf, Bpgm, Brd10, C1h19orf12, C5l1, Cables1, Cdip1, Cdkn3, Cebpz, Cep170, Chic2, Ciapin1, Cited2, Cldn25, Colq, Cobll1, Coq10b, Crat, Crb3, Ctdsp2, Cxcl11, Cyp26a1, Cyp3a9, Cyp4a1, Cyp4a3,
Cyp8b1, Ddx17, Depdc7, Dgkq, Dlc1, Dnajc12, Ednra, Efna1, Egr1, Eif4ebp2, Elovl6, Enc1, Ephb4, Fam20c, Fbxl17l1, Fbxo9, Frmd6, Fubp1, G0s2, Gck, Glyat, GM14744, Gpcpd1, Gpd2, Gpr146,
Grem2, Grhl1, Grpel2, Gucy1b2, Gypc, H3c1, Hars2, Hectd2, Hexd, Hivep1, Hsdl2, Hspa1a, Hycc2, Ing1, Ing2, Ing3, Inhbe, Inpp5f, Insr, Iqsec1, Irf6, Itpr1, Junb, Kank1, Kcnk5,
Keap1, Khnyn, Klhdc7a, Kmt2e, L3hypdh, L3mbtl3, Lgr4, Lims2, Lin37, Lin7a, LOC100912041, LOC100912167, LOC102546992, LOC102550606, LOC102552343, LOC102554026, LOC102554630, LOC102555400, Lrif1, Lrig1, Mab21l3, Med4, Mest, Mon2, Mphosph8,
Msra, Mtmr7, Mtus1, Myorg, Nab2, Nabp1, Nceh1, Neu2, Nfil3, Nim1k, Nkiras1, Noct, Nr0b2, Nr1h4, Nr3c1, Oaf, Obp3, Odc1, P2ry2, Pacsin3, Parp16, Pbsn, Pdk4, Pdp2, Pdzph1,
Pkdcc, Plekhg3, Plin2, Plin5, Pmepa1, Pnrc1, Poglut3, Ppfibp2, Ppp1r13b, Ppp2r2a, Ppp2r5e, Prpf4b, Ptprs, Qpct, Rapgef4, Rbm4b, Reep6, Rell1, Rgs3, Rreb1, Rrs1-ps9, Rsrc2, Rufy3, S1pr1, Scaf8,
Slbp, Slc19a2, Slc22a5, Slc26a8, Slc34a2, Slc5a3, Sltm, Spc24, Sphk2, Stag2, Stard10, Stard4, Stbd1, Stk24, Stx17, Tank, Tbc1d14, Tbx3, Tcf7l2, Tdp2, Tent5a, Tet3, TIC1, Tiparp, Tmcc3,
TMEM170, Tnfaip8l1, Tnfrsf12a, Topbp1, Tor1aip2, Tpm3, Tprn, Trim14, Trim26, Trim47, Tshz1, Tsku, Tspyl4, Twnk, Tysnd1, Ugt2b, Ugt2b1, Urad, Usp38, Usp8, Vps13c, Wtap, Xiap, Xpo1, Zc3h6,
Zfp143, Zfp207, Zfp36l1, Zfp385b, Zfp395, Zfp444, Zfp467, Zfp697, Zfyve1, Zfyve26, Zhx2, Zscan5b
